CPC006 HCC515 6H-le 135-20.0
Homo sapiens, Enrichr library LINCS L1000 Chem Pert

Set type: genes differentially expressed after treatment with a drug or compound
Resource: https://clue.io/

Up-regulated or higher (28):
OSBPL7, INO80B, CA4, PPP2R5D, ABR, ZWINT, ITGB4, SPAG1, KLHL21, KAZN, MELK, MX2, ARHGAP22, IRS4, NOL7, ASS1, RAD54L2, C5, ABCC8, ZSCAN5A, CEP76, HDAC6, ZSWIM1, ELSPBP1, IGHM,
USP22, ARHGAP19, ABCC6

Down-regulated or lower (33):
CD55, GJD2, DNAJC6, HUNK, CDC14A, PTGDR, LIMCH1, DPM3, PPIA, IGKC, KNG1, L1CAM, DCAF6, PPFIBP2, NRF1, PAGR1, WWC2, ARHGDIA, CLIP1, BAD, RPAIN, EHBP1, CCKBR, CEP164, C2CD2L,
KDR, YRDC, HBB, BHMT2, ERBB3, KAZALD1, BMP3, ALOX5AP
